CDK20
Homo sapiens, Harmonizome dataset CM4AI KOLF21J CRISPRi Gene Perturbation Atlas

cyclin-dependent kinase 20. The protein encoded by this gene contains a kinase domain most closely related to the cyclin-dependent protein kinases. The encoded kinase may activate cyclin-dependent kinase 2 and is involved in cell growth. Alternatively spliced transcript variants encoding distinct isoforms have been reported. [provided by RefSeq, Dec 2009] (NCBI Entrez Gene Database, 23552)

Set type: gene perturbation
Association: gene-gene perturbation associations by differential expression of gene A following perturbation of gene B
Measurement: gene expression by RNA-seq

Increased expression (263):
HCN2, LAT, TNMD, MOGAT1, FMO3, COX7A1, ERN2, PTGDS, PNPLA7, PCDH9, AWAT1, ARSI, PRSS53, SLC22A25, CD248, FNDC8, OVCH1, SERPINA10, CABP4, IL11, PEAK3, OTX1, SPX, HIPK4, GNGT2,
NCMAP, SLC26A7, CHRND, KCNJ4, MUC5B, GNAT3, PAX3, VSTM2A, RRAD, ADRB2, IL31RA, GLYAT, CYP2E1, TNNI1, FOXA2, AFM, SLC15A5, DLX4, CFAP54, SOWAHB, LRRIQ4, HEPHL1, KRT72, TAS2R19, ACOT12,
PRDM16, HMX1, LCN15, CD164L2, C1orf141, BMP8B, LILRB3, NEU4, GABRA4, ARHGEF15, B3GNT8, CXCL2, ADAMTSL5, BHLHE40, GNAT2, ABCA6, OR56B2, VSIR, ALX4, VGLL1, RHCE, TMPRSS4, LY6H, CNTN6, DYNAP,
PRG4, LRRC73, SAA4, TTLL13, NSG2, LITAFD, WASL-DT, MAP3K4-AS1, CHD9NB, SPMIP8, GNG5B, TMEM238L, SERTM2, GARIN5B, TERB1, VEGFD, PPME1, CASP14, OVOL1, IL15RA, TBX22, KBTBD12, SLC22A11, NRN1, FER1L6,
UPK3B, STKLD1, INHBC, CD93, IL11RA, PTPRH, MAP1LC3C, CLDN24, CLDN22, PRR4, INSRR, KLRF1, TBX5, CD79A, CHRD, DEFB1, C1orf87, ARL5C, NR1H4, SLC38A3, APOH, PCDHGB4, TFAP2E, PDE7A, NPPA,
SLA2, BEAN1, PTPN20, HLA-DQA1, CRHBP, PENK, PRAM1, FZD1, NCR3, RABL6, ATP10B, PRSS55, FOSB, TMEM150B, ERMN, TCEA3, OXGR1, LENEP, COL6A5, AKNAD1, TREH, AUH, PARD3, ALDH3B1, HSD17B1,
SHISA8, PCDHGA3, GLT1D1, ERICH6B, EDN3, CHST5, THTPA, AQP7, PKHD1L1, KRT222, ZNF843, RNASE12, SLCO1A2, FAM209B, ABCA13, GJC2, IL17D, SLC14A1, GJB3, DNAH6, GREM1, TEX38, EIF3CL, CD8A, IL17C,
OR14A2, SLC17A6, PFKFB1, ISLR2, MNX1, DCST1, APOA1, ZFP36, ASCL2, HPGDS, CYP4Z1, CLEC1A, FAIM2, PXT1, POTEI, PIK3C2G, KCNA7, FGF17, GPBAR1, OR56B4, FADS6, EPX, ZBED6, MT1M, ZMYM2,
PCSK9, HIPK3, CNOT2, CDC42EP5, MUSK, MMACHC, LIF, PTPRR, NKD2, IL17RC, PLCL1, OGFOD2, RIMS2, CFAP74, GLDC, TOMM40, TEKTIP1, GSE1, CYRIA, WDR74, NEDD4L, NDUFB8, SFT2D2, LRRTM3, CEP19,
OLA1, ZBTB7A, KANSL1L, SGIP1, LRRC56, UBR3, PRRT2, RFX1, GMEB2, FAM234B, BTBD9, AOC2, P2RX2, TRAPPC2, FOXB1, CMTM7, EXOSC8, BTN3A2, NEK6, AP2A1, LRRC14, DBNL, POP1, LRRC37A2, SLC16A2,
MAL2, RFX4, SLC22A4, SLC5A3, ZNF385B, CHURC1, FAM149B1, COG3, TOB2, ATP4A, ITPRIPL1, GPC6, AUNIP

Decreased expression (106):
- ARID5A (AT-rich interaction domain 5A)
- CIART (circadian associated repressor of transcription)
- IFIT1 (interferon induced protein with tetratricopeptide repeats 1)
- C6orf47 (chromosome 6 open reading frame 47)
- CNTNAP1 (contactin associated protein 1)
- CHD5 (chromodomain helicase DNA binding protein 5)
- GNAZ (G protein subunit alpha z)
- ANGPTL4 (angiopoietin like 4)
- H2BC13 (H2B clustered histone 13)
- ADAM28 (ADAM metallopeptidase domain 28)
- CHP2 (calcineurin like EF-hand protein 2)
- TMEM179 (transmembrane protein 179)
- MEP1B (meprin A subunit beta)
- KCNJ11 (potassium inwardly rectifying channel subfamily J member 11)
- SLC46A2 (solute carrier family 46 member 2)
- FCRL5 (Fc receptor like 5)
- LRRTM2 (leucine rich repeat transmembrane neuronal 2)
- SCNN1G (sodium channel epithelial 1 subunit gamma)
- PRSS36 (serine protease 36)
- KCNJ8 (potassium inwardly rectifying channel subfamily J member 8)
- RUNDC3A (RUN domain containing 3A)
- FAM184A (family with sequence similarity 184 member A)
- HMX2 (H6 family homeobox 2)
- TMEM240 (transmembrane protein 240)
- C1orf115 (chromosome 1 open reading frame 115)
- EGFL8 (EGF like domain multiple 8)
- ATAD3C (ATPase family AAA domain containing 3C)
- JPH2 (junctophilin 2)
- CMPK2 (cytidine/uridine monophosphate kinase 2)
- CIAO3 (cytosolic iron-sulfur assembly component 3)
- NLRP2 (NLR family pyrin domain containing 2)
- KIF21A (kinesin family member 21A)
- TMEM204 (transmembrane protein 204)
- SLC11A1 (solute carrier family 11 member 1)
- DCLK3 (doublecortin like kinase 3)
- ITPRID1 (ITPR interacting domain containing 1)
- NMBR (neuromedin B receptor)
- CPN1 (carboxypeptidase N subunit 1)
- ENO3 (enolase 3)
- UFSP1 (UFM1 specific peptidase 1)
- TIGD6 (tigger transposable element derived 6)
- UFD1 (ubiquitin recognition factor in ER associated degradation 1)
- MAN1C1 (mannosidase alpha class 1C member 1)
- STAB2 (stabilin 2)
- ZFP69 (ZFP69 zinc finger protein)
- ALPK1 (alpha kinase 1)
- AIMP2 (aminoacyl tRNA synthetase complex interacting multifunctional protein 2)
- PPIL4 (peptidylprolyl isomerase like 4)
- ARL4D (ARF like GTPase 4D)
- TERF2 (telomeric repeat binding factor 2)
- MAN1A1 (mannosidase alpha class 1A member 1)
- ACAP3 (ArfGAP with coiled-coil, ankyrin repeat and PH domains 3)
- SELENBP1 (selenium binding protein 1)
- FAM124B (family with sequence similarity 124 member B)
- BNIP2 (BCL2 interacting protein 2)
- ATP5MC3 (ATP synthase membrane subunit c locus 3)
- PCDHA12 (protocadherin alpha 12)
- SH2B3 (SH2B adaptor protein 3)
- VAPB (VAMP associated protein B and C)
- FGF14 (fibroblast growth factor 14)
- RAB1A (RAB1A, member RAS oncogene family)
- EMID1 (EMI domain containing 1)
- DEK (DEK proto-oncogene)
- ANKRD11 (ankyrin repeat domain 11)
- NOLC1 (nucleolar and coiled-body phosphoprotein 1)
- SPINT2 (serine peptidase inhibitor, Kunitz type 2)
- MADD (MAP kinase activating death domain)
- FAM114A2 (family with sequence similarity 114 member A2)
- LIPE (lipase E, hormone sensitive type)
- HID1 (HID1 domain containing)
- TUB (TUB bipartite transcription factor)
- ITGA3 (integrin subunit alpha 3)
- PDIA3 (protein disulfide isomerase family A member 3)
- ATG14 (autophagy related 14)
- NSG1 (neuronal vesicle trafficking associated 1)
- TAF1D (TATA-box binding protein associated factor, RNA polymerase I subunit D)
- NDUFB4 (NADH:ubiquinone oxidoreductase subunit B4)
- NOL8 (nucleolar protein 8)
- ZC3HAV1L (ZC3HAV1 like)
- MXD3 (MAX dimerization protein 3)
- UBE3C (ubiquitin protein ligase E3C)
- PCMTD1 (protein-L-isoaspartate (D-aspartate) O-methyltransferase domain containing 1)
- RPL3 (ribosomal protein L3)
- MCTP2 (multiple C2 and transmembrane domain containing 2)
- PMEL (premelanosome protein)
- GPR155 (G protein-coupled receptor 155)
- DNAH7 (dynein axonemal heavy chain 7)
- TMEM37 (transmembrane protein 37)
- RPL17 (ribosomal protein L17)
- CHODL (chondrolectin)
- TARS1 (threonyl-tRNA synthetase 1)
- DCHS2 (dachsous cadherin-related 2)
- ZFPL1 (zinc finger protein like 1)
- RBIS (ribosomal biogenesis factor)
- TLNRD1 (talin rod domain containing 1)
- PCLAF (PCNA clamp associated factor)
- PHOSPHO2-KLHL23 (PHOSPHO2-KLHL23 readthrough)
- PABIR3 (PABIR family member 3)
- CENPF (centromere protein F)
- SPC25 (SPC25 component of NDC80 kinetochore complex)
- ZNF135 (zinc finger protein 135)
- INCENP (inner centromere protein)
- TMEM11 (transmembrane protein 11)
- GAS2L1 (growth arrest specific 2 like 1)
- HIP1R (huntingtin interacting protein 1 related)
- HS3ST2 (heparan sulfate-glucosamine 3-sulfotransferase 2)
